MITF (DataSet_01_79)
Homo sapiens, KnockTF

Method: differential expression after knockdown or knockout of a transcription factor or cofactor; direction is not given

Most changed genes, in the source's order (500):
MITF, IFIT1, KRT14, NFATC2, RCAN2, PCSK1, CCNE2, TCN1, WNK4, CHRNA9, HSPA2, LOXL4, MMP10, CNTN4, H2AC6, MGP, HMCN1, FCRLA, AKAP12, CPN1, ZNF367, SNAI2, NANOS1, ARNT2, RXRG,
NPTX2, IL20RB, A2M, PCNA, HAPLN1, CTSK, S100B, DNM1, LRRK2, SYNM, PKIB, TXNIP, ARRDC4, NUPR1, TJP2, IL1A, SERPIND1, LPCAT1, SPP1, POLR2A, PTX3, TAC1, LINGO2, COL16A1, GRIP1,
TNS3, EFEMP1, GDF15, AFAP1L2, WDR6, TCF19, AREG, CAMTA2, PCDH9, FAM20C, ROPN1B, INHBE, LYPD1, GMNN, PDGFC, HINT3, MMP1, PRSS23, CD55, CTH, IL1B, ANLN, FAM111A, EMILIN1, GINS1,
ASF1B, SACK1D, PREX1, LOC728392, INTU, CLDN1, TRIB3, NRGN, CSGALNACT1, FRMD6, ASS1, SSBP3, PTGS2, SLC1A1, PYROXD2, SLC7A11, RNF182, CALB1, CXCL3, E2F8, TPK1, WDR76, PMAIP1, OLFML3, C6orf141,
DSCC1, FCGR2A, PRR12, FHOD1, PHLPP1, MCM3, PTCH1, FHOD3, CCNA1, EXO1, TRAF1, STC1, UTS2, S100A1, BIRC3, SMOX, DDIT3, SETD1A, INAVA, PCDH7, SOX8, TM4SF1, CALR, HPDL, SERPINF1,
ROPN1, NT5DC2, SVIL, STARD13, PSPH, TFAP2B, DHFR, FEN1, FASN, HTRA1, MCM10, FABP7, ABAT, BAMBI, ERN1, BEX2, DENND2B, NHSL3, DMRT2, FGFBP2, LOC100190986, SLC6A9, CRISPLD1, CEBPG, C5orf58,
CCN1, PHLDB2, DTL, ZNF618, VWA5A, IL18, FBXO32, TRIM16, FOXM1, UBE2QL1, GEM, PFKFB3, NIBAN1, ATP1B1, ALDH1L2, DLX2, ANK2, PLPP4, SLC2A3, SPC25, S100P, GRB10, TYMS, SF1, NFIL3,
IFRD1, DNAJC12, SLC31A1, NCAPD3, COL15A1, SLC22A15, OBSL1, SOX10, TFAP2A, CDCP1, RAVER1, CXCL2, TRIM28, CDCA3, NFIX, SRSF6, MASTL, PRKAB2, CAD, MCM4, PDGFRL, ATAD2, GPR160, HKDC1, SESN2,
SNTB2, TMEM268, ECM2, SHISA4, RNF157, LARP6, CHST2, SOX11, OPHN1, GFPT1, ESM1, IRX5, SALL2, PTOV1, TXK, PDE4D, MYBL1, MAP1B, DAAM2, FXYD7, BCL2A1, HCG11, TACC3, BLTP3A, NAMPT,
STT3A, TUBE1, TFPI, EPHA4, NR2F1, MXD1, MPPED2, SHROOM2, PPP1R14C, ORAI3, SCG5, ZNF184, SEMA3C, SLITRK5, ECM1, TYRO3, P2RX4, GLDC, SLC5A3, CPA4, MEF2C, SLC3A2, RUNX1T1, RBM34, GABRB3,
ZC3HAV1, MKI67, ANKRD34A, UBAP2L, ESPL1, CHAC1, C1GALT1, HCFC1R1, IGFBP7, NMRAL2P, CDCA5, LPL, NASP, VEGFA, PLEKHA4, PIP5K1C, ABCA1, NMU, SYTL1, HERPUD1, ZC3H18, TBX2, BFSP1, SOX5, PDZRN3,
SRRT, POLE2, REEP1, MCM2, TNS2, HJURP, TSPAN12, PRSS12, SGK1, CCPG1, PLXNB3, TMEM154, ASPM, SFRP1, ASB9, TMEM47, TAFA2, FAM241A, EMP2, CFAP263, TSPAN11, MTHFD2, CHST6, CYB5R2, TUBB6,
CDH10, CCN2, SARS1, HSPA12A, SPATA13, LOXL3, H2AX, EXTL1, MCM5, MAGED1, RNF26, EYA1, ORC1, CSRP2, TENT5A, FZD7, SLFN5, GRAMD2B, SLAIN1, RASL12, VHL, ATP2B4, BARD1, PAG1, S100A3,
MAP2K2, ANTXR2, DDIT4, TANC2, TRIM62, NUP62, KRT81, B3GNT7, ANO3, DNA2, TCF15, ITGA9, MAP1LC3B, MAP2K6, TRAPPC6B, CEACAM1, CLIP3, TOP2A, HSPA13, TES, BNC2, HLA-DPA1, MYPOP, ODAD4, SEMA3A,
CAMK2D, RCC1, TCF7L1, GLCE, VAT1L, ANKFN1, CMPK2, POLE, COQ8A, MISO1, CNRIP1, ASAP3, SELENON, NRM, MAP1S, MDC1, WIPI1, GPT2, FGF2, TK1, MEOX2, CKAP2, LOXL2, TNFRSF10B, KLF5,
BMP2, ANO1, BMS1P1, THBS1, MAF, PSENEN, CDCA2, RRM2, CLSTN1, RHPN2, MYC, ZYX, CPNE2, TMEM17, HSD17B3, RBM47, CCNB1IP1, ARRDC3, GINS3, POM121C, SMTN, FIGNL1, BRIP1, UNG, CDKN2C,
GBF1, CD74, GPX3, PRKAR2B, TSHZ1, HECTD3, GAS1, PDE3A, UBA1, KLHL28, ABHD3, MYBL2, ARRB2, PELP1, IL24, RCN2, PLCD4, SEL1L3, TIMP2, LMNB1, BLM, EFNB2, DDB2, GINS2, MEPCE,
ATF3, KLF13, MSH6, TMPRSS15, IFT25, PRKCD, STON1, CBR3, SLC38A1, RPRD2, PAK6-AS1, SCD5, ADCY3, COLEC12, MCM7, LIAS, KLF4, STMN3, PKNOX2, UHRF1, RTN2, RABL3, SNRNP25, MAGEA1, PCK2,
SFT2D2, FZD2, KLHL13, ZNF397, ARHGAP26, RCAN1, GAP43, SLC26A2, PCBP1, CDS1, CAV1, ABHD15, CITED2, IL12A, TMEM39B, CILK1, MRPS10, ACD, HLA-DMA, ARHGAP31, SECTM1, ARID5B, CLIP2, YARS1, SLC16A1,
HOXC13, SGCG, EPHA7, CNP, CHAF1A, NBL1, TMTC2, SYT1, ANPEP, DNAJA1, RAB26, PELI3, KIFC1, BCAT1, ITIH5, PAQR3, HNMT, KLHDC8B, WWC3, WARS1, ERCC6L, UBASH3B, AP1M1, MARCKSL1, PARP1
